CPC005 HT29 24H-anpirtoline hydrochloride-10.0
Homo sapiens, Enrichr library LINCS L1000 Chem Pert

Set type: genes differentially expressed after treatment with a drug or compound
Resource: https://clue.io/

Up-regulated or higher (42):
ABCA1 ADM AGPAT1 AHSA1 AHSG APOC4 ARHGAP28 ARID4B ARL6IP1 ASGR2 ASRGL1 ATG9A B3GALT1 BMP2K BNC2 BRF2 CD8A CDC40 CDC42BPA CDHR1 CMAS CNPPD1 CREB3L1 DUSP7 ECHDC1
EIF1AY ERC2 GBE1 GDI2 GLO1 ILK KLK8 LBR LILRA6 LPAR2 MROH9 PIK3R3 PLXNB1 RNPS1 SLC38A6 STK39 TMED10

Down-regulated or lower (85):
- PGAM1 (phosphoglycerate mutase 1)
- CDC14B (cell division cycle 14B)
- INTS9 (integrator complex subunit 9)
- BTF3P11 (basic transcription factor 3 pseudogene 11)
- CALY (calcyon neuron specific vesicular protein)
- DDX31 (DEAD-box helicase 31)
- ATXN2L (ataxin 2 like)
- NRIP1 (nuclear receptor interacting protein 1)
- NRP1 (neuropilin 1)
- PPP6R1 (protein phosphatase 6 regulatory subunit 1)
- GAR1 (GAR1 ribonucleoprotein)
- POLR2I (RNA polymerase II subunit I)
- DKK3 (dickkopf Wnt signaling pathway inhibitor 3)
- GAS1 (growth arrest specific 1)
- AREG (amphiregulin)
- ITIH4 (inter-alpha-trypsin inhibitor heavy chain 4)
- ZRSR2 (zinc finger CCCH-type, RNA binding motif and serine/arginine rich 2)
- ABR (ABR activator of RhoGEF and GTPase)
- ZNF821 (zinc finger protein 821)
- MELK (maternal embryonic leucine zipper kinase)
- KLHL26 (kelch like family member 26)
- AGXT (alanine--glyoxylate aminotransferase)
- XK (X-linked Kx blood group antigen, Kell and VPS13A binding protein)
- CASP1 (caspase 1)
- HSPH1 (heat shock protein family H (Hsp110) member 1)
- NSDHL (NAD(P) dependent 3-beta-hydroxysteroid dehydrogenase NSDHL)
- ZNF83 (zinc finger protein 83)
- RASA1 (RAS p21 protein activator 1)
- CDC14A (cell division cycle 14A)
- IL17RC (interleukin 17 receptor C)
- ARHGAP11A (Rho GTPase activating protein 11A)
- LIN7A (lin-7 cell polarity scaffold A)
- KCNK5 (potassium two pore domain channel subfamily K member 5)
- CETN3 (centrin 3)
- MIA2 (MIA SH3 domain ER export factor 2)
- TCP10L (t-complex 10 like)
- IGFBP1 (insulin like growth factor binding protein 1)
- ZNF862 (zinc finger protein 862)
- MAPKBP1 (mitogen-activated protein kinase binding protein 1)
- ACOX1 (acyl-CoA oxidase 1)
- EPHX2 (epoxide hydrolase 2)
- NCR1 (natural cytotoxicity triggering receptor 1)
- CEP68 (centrosomal protein 68)
- CLU (clusterin)
- IL22RA1 (interleukin 22 receptor subunit alpha 1)
- CD7 (CD7 molecule)
- ATP9A (ATPase phospholipid transporting 9A)
- ZNRF4 (zinc and ring finger 4)
- MTCL1 (microtubule crosslinking factor 1)
- BABAM2 (BRISC and BRCA1 A complex member 2)
- KIF5C (kinesin family member 5C)
- ABO (ABO, alpha 1-3-N-acetylgalactosaminyltransferase and alpha 1-3-galactosyltransferase)
- ENPP1 (ectonucleotide pyrophosphatase/phosphodiesterase 1)
- ARHGAP35 (Rho GTPase activating protein 35)
- PTPRC (protein tyrosine phosphatase receptor type C)
- HUNK (hormonally up-regulated Neu-associated kinase)
- DDX19A (DEAD-box helicase 19A)
- ANXA11 (annexin A11)
- HUS1 (HUS1 checkpoint clamp component)
- GOLGB1 (golgin B1)
- SMC4 (structural maintenance of chromosomes 4)
- PPFIBP2 (PPFIB scaffold protein 2)
- AFF1 (ALF transcription elongation factor 1)
- CFLAR (CASP8 and FADD like apoptosis regulator)
- ADAR (adenosine deaminase RNA specific)
- LILRB3 (leukocyte immunoglobulin like receptor B3)
- ST8SIA3 (ST8 alpha-N-acetyl-neuraminide alpha-2,8-sialyltransferase 3)
- ZSCAN2 (zinc finger and SCAN domain containing 2)
- RFC5 (replication factor C subunit 5)
- RPS6KB1 (ribosomal protein S6 kinase B1)
- PTPN21 (protein tyrosine phosphatase non-receptor type 21)
- PTH (parathyroid hormone)
- IGFBP2 (insulin like growth factor binding protein 2)
- PTGES (prostaglandin E synthase)
- ZSCAN18 (zinc finger and SCAN domain containing 18)
- KRT31 (keratin 31)
- ARHGAP33 (Rho GTPase activating protein 33)
- SULT1E1 (sulfotransferase family 1E member 1)
- EN1 (engrailed homeobox 1)
- KCNJ16 (potassium inwardly rectifying channel subfamily J member 16)
- NOX1 (NADPH oxidase 1)
- YRDC (yrdC N6-threonylcarbamoyltransferase domain containing)
- OR10J1 (olfactory receptor family 10 subfamily J member 1)
- ENSA (endosulfine alpha)
- CHAC1 (ChaC glutathione specific gamma-glutamylcyclotransferase 1)
